Organism: Homo sapiens
Source: Enrichr library LINCS L1000 Chem Pert
Set type: genes differentially expressed after treatment with a drug or compound
Resource: https://clue.io/

Up-regulated or higher (66):
- CXCL10 (C-X-C motif chemokine ligand 10)
- CEACAM6 (CEA cell adhesion molecule 6)
- FLRT3 (fibronectin leucine rich transmembrane protein 3)
- EPHX1 (epoxide hydrolase 1)
- MMP2 (matrix metallopeptidase 2)
- RNF128 (ring finger protein 128)
- MX2 (MX dynamin like GTPase 2)
- GAS7 (growth arrest specific 7)
- LIMCH1 (LIM and calponin homology domains 1)
- ANK3 (ankyrin 3)
- ISYNA1 (inositol-3-phosphate synthase 1)
- TSPAN13 (tetraspanin 13)
- COLEC12 (collectin subfamily member 12)
- IGKC (immunoglobulin kappa constant)
- HLA-DRA (major histocompatibility complex, class II, DR alpha)
- ATXN1 (ataxin 1)
- HLA-DMA (major histocompatibility complex, class II, DM alpha)
- EFNA1 (ephrin A1)
- AHR (aryl hydrocarbon receptor)
- CEMIP2 (cell migration inducing hyaluronidase 2)
- MAGEA3 (MAGE family member A3)
- ST6GALNAC2 (ST6 N-acetylgalactosaminide alpha-2,6-sialyltransferase 2)
- PLCB4 (phospholipase C beta 4)
- SSBP2 (single stranded DNA binding protein 2)
- SCGB2A1 (secretoglobin family 2A member 1)
- CST3 (cystatin C)
- TRIM2 (tripartite motif containing 2)
- HLA-DRB1 (major histocompatibility complex, class II, DR beta 1)
- ZCCHC24 (zinc finger CCHC-type containing 24)
- DDX17 (DEAD-box helicase 17)
- GALNT7 (polypeptide N-acetylgalactosaminyltransferase 7)
- GNG11 (G protein subunit gamma 11)
- MAGEA6 (MAGE family member A6)
- LGALS3 (galectin 3)
- A2M (alpha-2-macroglobulin)
- CEBPD (CCAAT enhancer binding protein delta)
- IGFBP3 (insulin like growth factor binding protein 3)
- PDGFRL (platelet derived growth factor receptor like)
- CD74 (CD74 molecule)
- LOC100272216
- SAT1 (spermidine/spermine N1-acetyltransferase 1)
- TIPARP (TCDD inducible poly(ADP-ribose) polymerase)
- STAT1 (signal transducer and activator of transcription 1)
- GABARAPL1 (GABA type A receptor associated protein like 1)
- DUSP10 (dual specificity phosphatase 10)
- SELENOP (selenoprotein P)
- PDE10A (phosphodiesterase 10A)
- GULP1 (GULP PTB domain containing engulfment adaptor 1)
- PTCH1 (patched 1)
- TPD52L1 (TPD52 like 1)
- CTTN (cortactin)
- QPCT (glutaminyl-peptide cyclotransferase)
- CTSA (cathepsin A)
- ESR1 (estrogen receptor 1)
- DMXL2 (Dmx like 2)
- ITFG1 (integrin alpha FG-GAP repeat containing 1)
- PEG10 (paternally expressed 10)
- HLA-DPA1 (major histocompatibility complex, class II, DP alpha 1)
- MAF (MAF bZIP transcription factor)
- DEPTOR (DEP domain containing MTOR interacting protein)
- NBEA (neurobeachin)
- MVP (major vault protein)
- S100A11 (S100 calcium binding protein A11)
- CFI (complement factor I)
- PTPRM (protein tyrosine phosphatase receptor type M)
- PSD3 (pleckstrin and Sec7 domain containing 3)

Down-regulated or lower (53):
- ADH5 (alcohol dehydrogenase 5 (class III), chi polypeptide)
- ANP32B (acidic nuclear phosphoprotein 32 family member B)
- ANXA3 (annexin A3)
- BMAL2 (basic helix-loop-helix ARNT like 2)
- C6orf62 (chromosome 6 open reading frame 62)
- CA2 (carbonic anhydrase 2)
- CCNA2 (cyclin A2)
- CD24 (CD24 molecule)
- CDC42 (cell division cycle 42)
- CKS1B (CDC28 protein kinase regulatory subunit 1B)
- CSRP2 (cysteine and glycine rich protein 2)
- CSTA (cystatin A)
- DENND2D (DENN domain containing 2D)
- DKK1 (dickkopf Wnt signaling pathway inhibitor 1)
- DNM1L (dynamin 1L)
- EZR (ezrin)
- FABP5 (fatty acid binding protein 5)
- FSTL1 (follistatin like 1)
- GINS2 (GINS complex subunit 2)
- HMGB2 (high mobility group box 2)
- KRT14 (keratin 14)
- KRT5 (keratin 5)
- LTF (lactotransferrin)
- MAD2L1 (mitotic arrest deficient 2 like 1)
- MALL (mal, T cell differentiation protein like)
- MELK (maternal embryonic leucine zipper kinase)
- MMP12 (matrix metallopeptidase 12)
- MT1M (metallothionein 1M)
- MYBL2 (MYB proto-oncogene like 2)
- NGRN (neugrin, neurite outgrowth associated)
- NSD2 (nuclear receptor binding SET domain protein 2)
- NTRK2 (neurotrophic receptor tyrosine kinase 2)
- NUSAP1 (nucleolar and spindle associated protein 1)
- PFKP (phosphofructokinase, platelet)
- PI3 (peptidase inhibitor 3)
- PLAC8 (placenta associated 8)
- PRC1 (protein regulator of cytokinesis 1)
- RGS2 (regulator of G protein signaling 2)
- S100A2 (S100 calcium binding protein A2)
- S100A9 (S100 calcium binding protein A9)
- SERPINB5 (serpin family B member 5)
- SFN (stratifin)
- SINHCAF (SIN3-HDAC complex associated factor)
- SLC38A1 (solute carrier family 38 member 1)
- SLC39A8 (solute carrier family 39 member 8)
- SUMO3 (small ubiquitin like modifier 3)
- TACSTD2 (tumor associated calcium signal transducer 2)
- TAGLN (transgelin)
- TMSB15A (thymosin beta 15A)
- TRIM29 (tripartite motif containing 29)
- TSPYL5 (TSPY like 5)
- TUBB2A (tubulin beta 2A class IIa)
- VBP1 (VHL binding protein 1)

Gene list: LJP005 A375 24H-WH-4-025-0.37
